# CRCGN015_HEPG2_48H:B10

Organism: Homo sapiens
Source: Harmonizome dataset Carcinogenome Chemical Perturbation Carcinogenicity Signatures
Set type: small molecule perturbation
Association: gene-small molecule perturbation associations by differential expression of gene following small molecule perturbation
Measurement: gene expression by L1000 assay

sulfuric acid compound with 2-methyl-1,4-benzenediamine (1:1) 100.34 um perturbation at 48 h in HEPG2 (Carcinogenome)

Increased expression (1000):
TRIM13, AK5, CELA2B, IL4R, PIK3CA, NHERF4, GFRA4, OR3A3, CD22, CINP, FGF5, DGKB, B3GALT5, INSL5, MTMR10, AIPL1, GPR63, DPF1, IAPP, SCN3B, HPCAL4, GHRH, DNAI4, ICAM5, DRD5,
FRMPD4, COLEC10, SEC14L5, WRNIP1, JHY, HTR6, VTCN1, FAABTP, ZNG1A, STX1A, DRD1, STYK1, CNGA1, CLDN8, GPR85, CAB39L, KRT83, NHERF2, SCN4A, HTR1E, PLA2G2F, CRYBB1, TERT, GPR75, OR10H3,
DOC2A, ENTREP2, TAS2R3, SLC5A4, MGAM2, INS, USP29, FFAR3, KCNA1, IL11, KCNH1, RPS6KA6, EFNB3, FOSL1, FSHR, CALCR, CA7, HOXC5, TAGLN3, MLNR, NMBR, SLC4A3, LRRC49, HCN4, ADAMTS8,
RASL10A, AOC2, RNF25, CABP1, VPS50, LARP6, A4GNT, IQSEC2, PPIL6, CHST4, FAM90A1, ARC, IL23A, SLC2A4, CACNG3, FSCN2, KCNE1, SCPEP1, GCG, SLC7A4, THRB, OR7A10, ATP11B, APOL5, IMPG1,
TCP10L, WNT6, PRDM9, TRPC4, PTPRN, OR2W1, MIER2, FAM204A, GPR162, PRRG2, IL1RAPL2, ADCYAP1R1, IER5, TAS2R1, SLC30A4, GRM5, KIR2DS2, PRKCE, PRSS16, GRIN2B, SEMA7A, CNKSR2, PRDM12, UPK1A, CHD6,
PNLIPRP1, NPHP1, SH3TC2, CAPN1, PSORS1C1, NFATC4, REM1, LGALS13, DENND2D, TAS2R13, SLC15A3, EMILIN2, ST7L, PDE12, GPR15, FRMPD1, DUSP21, PRAMEF13, TLL2, HTR1D, PYHIN1, TAAR5, NYX, CRYBA2, GABRB1,
H2BC17, CCT8L2, TRIM11, ATP8B3, FGF23, RBM15B, H2BC3, BZW2, GJA9, ZFP36, CDH9, MILR1, B3GALT1, CSN1S1, FGF22, TRIM49B, PKDREJ, PRKN, GUCY2F, PLAUR, KIR3DL1, NPBWR2, TREH, SPACA1, FRMD1,
CASS4, CLDN7, APOBR, RAB43, AJAP1, GRAMD1C, ANKS1B, PRLH, OR12D3, TEX12, TIMP2, CLDN14, ATRNL1, SLC9A3, ALOXE3, AQP8, CACNA1C, MTUS2, MYO15A, TFPT, ABL2, AMPD1, PIK3R5, NGF, PCDHB8,
DOT1L, GPRC5D, DMRT1, CCDC33, OR10J1, CDC42EP2, OTOR, ST3GAL5, BCO1, NRDE2, OR2C1, H3-4, FEZF2, ZNF415, OSGIN2, MINDY1, RAB40A, GRPR, LYZL6, LRAT, KCNJ5, ADRA1B, FSD1, RLN2, AANAT,
TRIM49D2, CRYBA4, SORCS3, DGKI, FOXD3, LOC100652777, TREM1, C5AR2, PLEKHH3, OR1G1, NCR1, PFKM, TNFAIP8L2-SCNM1, GNGT2, KIR2DS4, CABP2, BARX1, N4BP3, S1PR5, COL19A1, LBX1, OPN1SW, PPOX, PAX4, OPN1MW3,
MOCS1, PRKCG, NPVF, GNRH1, OPRD1, ARHGEF26, PCDHA6, NRGN, OR2J3, CELA2A, SIRT4, B3GALT2, ZBTB7C, RTL8A, MYO16, OTUD7B, BMP10, PCDHA10, PTPRT, RRH, OR1A2, MMP27, CELA3B, GUCA2B, RASA2,
CDKL3, GPR132, OR1D4, PPARD, MC5R, MROH9, POU1F1, LOC102725023, ADAM30, RNF17, CHRM5, H2BC11, NCS1, ASCL3, IL1RAPL1, KRT32, EXOC6B, RAB6B, DUSP28, PITPNM3, HAND2, PITX3, UCP1, MORC1, SARM1,
TDRKH, NPAP1, ELL, PNLIPRP2, SLC24A4, USH2A, PCDHGA11, EYA3, FUT1, SHB, BEST2, MAPK12, PNMA3, TP73, ETV3, DNAH2, JMJD4, ANO2, SIGLEC5, GP9, CHRM2, PGP, TMEM223, RSPH14, LIN37,
CD200R1, KRTAP2-3, JPH3, RARG, NOX3, PCDHB1, EHF, CAMKV, PLSCR2, GLRA3, IFNA16, CAPN11, IFNA5, KISS1, OR3A1, GFM1, TRNAU1AP, LRRK1, ZNF507, GNGT1, PDE1B, UNC13A, KCNB2, TRPC6, DLGAP2,
NPFFR1, H4C7, P2RX2, INPP1, VENTX, ARMCX5-GPRASP2, TIPARP, MC2R, MCHR1, ZBTB3, IL12A, ZNF287, NEUROG3, GRM7, CYSLTR1, AGTR2, FGD2, RPA4, CALHM2, TMEM265, ZNF215, ZNF331, KLK14, LINC02854, PCDHGA9,
PMFBP1, GPR32, IL19, CHAC1, DCX, SPICE1, CALY, SACK1E, GPR68, TEP1, GFPT2, CD300A, RAD21L1, IFNW1, CACNG2, GK2, EFNA2, TUSC3, OR11A1, UGT2A1, PRDM16, FAM163A, RAD51B, FOLR3, COQ8B,
OR2B2, KCNJ4, NR5A1, GNAT1, MSH4, LDHB, SSTR4, H2BC15, PARP8, BET1L, TAS2R4, OR2F2, ZNF80, SLC1A7, RUSC2, GPR6, HOXB8, SPATA17, IL25, DNAJC28, DAGLA, HTR2C, KLK5, ETV2, GPR173,
PLCH2, TAB1, ACVRL1, PSG2, HSPB3, CACNA1E, BTG4, SLC30A3, EFHC2, GLRA1, CRELD2, MAGIX, KIAA0319, NEK11, SH2D3C, NCAM2, PPP1R13B, CARD14, TSPAN2, RFPL1, EIF5A2, GPR176, ADAM18, DFFB, KCNJ14,
UPK2, DRD3, GIPR, KLRC4, TEF, SEPTIN5, SERPINB2, EPN3, HSPA2, PAPOLB, ADCY10, ATG10, DNAH6, GPRIN2, OR7A17, SPOCK3, TTC22, NTSR1, GABRP, LRRN2, CACNB3, LDAF1, CFAP43, OR3A2, OR5I1,
AKAP5, TRPM2, PDZD7, SCN11A, LCOR, KLK15, ADGRG3, KLRG1, CSRNP3, TULP2, CFAP69, PDE6B, GRIK3, PDYN, SLC5A7, GPR50, NECAB2, GHSR, ZNF157, ASIC2, HROB, NDUFAF5, SLITRK3, CIBAR1, OPRK1,
FFAR1, NOS1AP, RIMBP2, SLITRK2, PRSS50, JMJD6, SYN2, CTAGE1, KRTAP9-9, VPS35L, GNAT2, KNL1, EGF, SPEF1, TRHR, HAPLN2, FAM135A, MAP3K7CL, HHLA1, POM121L2, NKX2-5, ARMCX4, PRKAR2B, OR2B6, ADCY2,
ZNF701, RAVER2, ADAMTS20, CEP15, MMP23B, SPAM1, ASIC4, IFT56, NALF1, MAPK11, TBX4, CYB5R2, ADAM29, KCNJ1, AP4M1, SWAP70, FLNC, SYP, SIGLEC8, TAAR2, ANKRD37, OR7E24, TEX15, VN1R1, OR1E1,
TACR3, FOXE3, GPR25, POU6F2, OR2J2, HTR1A, MPP2, PREX2, CCL7, H2BC6, GTPBP10, CAMK1G, CUZD1, AVPR2, TRPV5, CHRNB4, LOC124906280, RXFP3, MTERF4, ADAM21, SLC22A13, SMNDC1, INA, PNLIP, ALLC,
SLIT3, CABP5, GP6, PRKG1, KLK1, SV2A, SCN10A, MPIG6B, OVOL3, CHRM4, GPATCH2L, TAS2R8, ZNF254, FOXB1, SLC28A3, CYP7B1, ADAM11, ARHGAP44, CDCP1, F2RL2, CCDC144A, NME5, ALK, ADRA1A, DENND2A,
HUNK, ATXN3L, OCM2, SLC6A5, KIF25, ZNF214, ZPBP, LINC02210-CRHR1, UBQLN3, TLR1, FICD, CRYGA, SSTR3, IL12RB1, TMEM143, EFR3B, CRYGB, BAIAP3, MAGEC3, LOC128966586, FSHB, SLC25A30, PDE6H, LIF, SCRT1,
CPA1, GNRHR, GABRA4, FOXC2, GPR137, CNGA3, TAS2R7, CLPS, SIGLEC6, CORT, ZNF674, RYR2, DSE, NCR3, IFNA7, INHA, RAB8B, H2BC21, SPHK2, SRI, P4HTM, CCDC121, TICAM1, CNTN5, DUSP4,
BTBD8, DMPK, PLEKHG3, LRRC42, ARPIN-AP3S2, PF4V1, HRH4, RFX3, ZFP2, EMC10, CDY1, ZNF682, GNAO1, SPRYD7, ZNF749, GPRIN1, HRH2, NXPH4, SPIN2A, PTX3, E4F1, ARHGEF38, POPDC3, TMEM8B, TIMM50,
DRD2, OR7C1, EFNA5, KCTD13, THEMIS2, NOVA2, EPHA7, IL1B, NTN1, MEAK7, IFNA8, CDH20, CFAP68, TYW2, TMEM156, GPR37L1, PSG7, OR10H2, TLR3, PAQR5, STON1-GTF2A1L, SERPINI2, SLCO3A1, MEF2B, MLLT1,
ONECUT1, GABRG3, SPTB, GHRHR, PPIAL4H, MMP24OS, CA5B, ADAMTS12, PTK2B, MC3R, LIN7B, KIR3DL3, OR2H2, HCRTR1, TSHZ2, CDK5R2, SPO11, CNTNAP3B, GJA5, VHL, FPR1, SPI1, ST8SIA3, EHD2, PAX1,
PLA2G1B, ZNF221, GCM2, MMP25, OAZ3, XCR1, THBD, KCNV1, IL22, S100A5, CTRC, PEX5L, AGPAT4, ZNF234, SLC22A2, TREM2, CDKL5, ITGA2B, AGAP2, CLK3, CD37, BRS3, TRIM46, MYO3A, STK10,
NXPH3, BMP5, DGKQ, CD160, PYDC1, GCNT4, CSRNP2, PCDHGA1, SLFN12, CRCP, CHRNA10, CELA3A, POU3F4, LDOC1, TSBP1, ADCYAP1, KIAA1614, KIF1A, PHF13, GLI2, H2AP, NTNG2, ASMT, MSTN, ATG16L1,
LRRTM4, PHACTR1, MYF5, OBP2A, RAB4B, CASR, FAM246A, DIAPH3, TAS2R16, IQSEC3, WNT7A, EMP1, GP5, GTF2IRD2B, KCNA10, ATP2B3, HSFX2, KCNK13, HIC1, ULBP1, ARMCX1, KALRN, RNF24, CEP41, NR2E3,
PCDHGB5, PRH1-TAS2R14, NACAD, PDE6A, CETN1, NTN3, PTTG2, CHRNA1, KIAA0408, DOP1B, HTR2A, PURG, SLC8A2, CRHR2, POU4F3, INSRR, GRM3, EMX1, LRRC14, TBX6, MMP2, TIGD6, TEX30, SOX1, TTC4,
RGS20, RAB33A, TREX2, MUC1, CYLC2, MS4A12, SPEG, TEC, FAM13C, TMEM40, FN3K, CDKL1, G6PC2, SLC11A1, CCDC71, PADI2, PGM5, AMHR2, NPY4R2, CHRNG, IFNA1, IFNA2, SDK2, HES2, IFT46,
KLRF1, BSN, PLEKHO2, CFAP45, LALBA, RHBDL1, HYI, ARHGEF7, EPS8L1, PDHA2, ABHD8, SHOX, ATP1B4, ZNF471, LRIT1, LEFTY1, IFNA10, SLC13A1, PRDM8, CD9, ARHGEF4, IL12B, ADAM8, RHBDF1, SPATA1,
ZNF343, ZNF154, KCND1, LGI2, GUCY2D, BBS9, DPP6, RFX1, MCF2L2, HOXD12, PRAMEF10, HPSE2, OMP, ARMC7, ELOA2, PCDH11X, SCN8A, GOLGA6B, GABRA5, TNFRSF11A, SYNPO2, CAMK2B, TREML2, NACA2, KCNS3,
TAS2R9, LHCGR, ZNF613, GH2, SPSB1, VGLL1, PDE6C, CYP11B2, ELMO3, PCDHGA10, TBR1, ZNF585B, NT5E, GEMIN8, TRIM36, TCEANC2, SHH, VPS16, NTRK1, PROP1, SLC22A17, AIFM2, PANK4, CDK3, CAMTA1,
SH2B3, NXF3, BEND5, PHF24, CACNA1F, DOC2B, CMKLR1, TSNAXIP1, ARF3, ZNF155, SMIM40, GPR27, KRT35, TUBA8, TRHDE, KCNMA1, SST, CD86, SPMAP2, GAD2, LRTM1, IFNA21, SCAMP5, PTAFR, PRR15L,
CATSPERH, TRIM3, SOX14, PTPN7, TPBG, UBE2L6, SPINT1, BFSP2, NEB, CHIA, FOXL1, POU2F3, FAAP20, ZNF771, CLEC5A, PLXNB3, IL17F, ARHGAP22, TTC9, APOBEC3G, IFT54, TANC2, WNT7B, PRICKLE3, GAGE1,
OVOL1, LPA, SLC18A1, IL33R, CYLC1, PRRG3, FGR, KRT37, KCNH6, RCVRN, CFAP46, PPARGC1B, CLXN, GALR2, B3GALT4, DNAJC17, KDM6B, PGK2, TNFRSF11B, FGF7, ADGRF1, KCNC4, CCDC181, KRT12, CAMK1D

Decreased expression (1000):
RPS4Y1, ALDH1A1, RHOB, S100P, HMGA2, EZH2, TARBP1, APOH, APOA2, MGST2, AHSG, C5, CEBPA, ETFB, CCNA2, KIF20A, PROS1, CXADR, APOC3, SEC23A, COMMD3-BMI1, ITIH2, ASCC3, PCBD1, PYCR1,
CDK4, PRCP, MCM3, APOB, MCUR1, LBR, C2CD5, AKT1, FBXO7, APOA1, NNT, ASPSCR1, PARP4, PRPSAP1, SERPINC1, SSR1, EPB41L2, ZDHHC6, ANKRD17, AGMAT, HPD, RSAD1, B4GAT1, EML4, CLTC,
PYGL, A2M, CRLF1, GPC3, CD320, ABCE1, NIPSNAP1, GOLPH3, SEC31A, FABP1, KIF14, AMBP, SIGMAR1, TOP2A, TBP, SORD, ANXA5, GMDS, HACD2, SERPIND1, TRAM2, ABCC2, REV3L, A1CF, SH3BP4,
NCOA4, RPS6KA3, POLG2, IBTK, TMEM135, LYZ, SLC27A2, RPN2, VDAC1, SERINC5, YIF1A, WASHC4, POLA1, TXNDC5, OXA1L, YME1L1, ANKRD10, C4BPB, TIMM13, IARS1, MTTP, IARS2, FKBP3, BIRC2, PECR,
SAC3D1, ASGR1, CHMP4B, CRYZ, TBC1D4, PSMG1, TPX2, TM9SF2, ZMYND11, COMMD3, NME4, SPOP, HNRNPR, CHPT1, GALE, PUM2, DDX5, BTN3A2, ALDH18A1, RAB4A, CASP7, XPO1, MRPL12, LAMB1, PCMTD2,
CNPY2, MAPKAP1, CD99, NCK2, LYSET, ITFG1, ERLIN1, MCM10, LGR4, ARGLU1, RPS6KC1, PROM1, ANP32B, EHBP1, SLC25A13, PM20D1, ETV4, PIK3C2A, COL9A3, DDX46, VIL1, FAM8A1, APOM, CNRIP1, SKIC3,
SPG11, ZNF189, ENOPH1, ADI1, CPB2, BLVRA, F7, CSK, MAGED1, CTSH, PEBP1, C1GALT1, ALG8, IQGAP2, DLGAP5, PHKB, NARS2, NQO2, DHX29, EAPP, CFI, KIF5B, PSME2, PPM1D, NUBPL,
DNAJC15, KIF23, LGALS3BP, NLRP4, GLB1, RANBP9, TFB1M, SLC7A6, GNPAT, DCXR, SLC30A1, QPRT, GCSH, UGGT1, CSE1L, CAPN7, IGF2R, SNF8, IGFBP1, ORM2, MRPS18B, PSMD10, TARS1, TGFBR2, RBP4,
MRPS2, BRD3, CCNB2, SERPINF1, RPP38, MBNL3, TIA1, UFM1, PIK3R4, URM1, HACD3, PPT2, ARL5A, UQCR10, DMXL1, PAAF1, EPRS1, RTCB, GALNT2, ATP5MC1, TMEM185B, LOC112694756, PSME1, PRMT5, DHFR,
APOE, RPS15A, KMT5B, CLOCK, LANCL1, TMX1, VPS54, STX16, TXLNA, FBF1, CIDEB, ENDOG, SLC38A10, DHCR7, ITIH3, ODAM, MYLK, SULT2A1, LUC7L3, CNDP2, SLC17A9, BMP4, CKAP2, PDF, UBE2G2,
PCYT2, SEC16A, THAP11, GALNT1, YAP1, DTL, CCT7, PIEZO2, VCP, NEK9, PBK, SULT1A2, DHRS11, ASF1A, SLC16A6, ANP32E, SEC61B, STOM, SIAH2, PARP1, CDCA3, MRPS7, SUZ12, CPVL, ABCB6,
SCCPDH, TRIM37, SCAND1, SCML1, PIPOX, TOP2B, PRKAR1A, GSTA4, NELFB, CDKN3, BCAS3, FGA, MTIF2, CDCA4, GAA, ZBTB35, CDK6, MRPL46, PCNA, HLF, POLR1A, SERPINF2, ORM1, MED13, STX17,
CNNM3, CSTF3, IDE, ZNF443, HNRNPA2B1, RMI1, USO1, FOXRED2, PPIP5K2, ZNF556, FGG, SKIC8, UROS, RBBP4, AOPEP, ASPM, MRPL3, SH3D19, SKIC2, MPHOSPH9, AKAP11, NDRG3, PLK1, ERAP2, PDSS1,
ATP1B1, SSUH2, COCH, ATP5PD, SMYD2, MAP4K4, RNF220, HEATR1, APLP2, DUSP9, CAPRIN1, KPNA2, TSPAN6, ANKFY1, TUG1, DMAC2L, ADGRG6, ACY1, INPP5A, XPOT, ECHS1, RETSAT, UCKL1, PAXIP1, SERBP1,
SORL1, STAT3, BCLAF1, RPS27, GRSF1, IL2RG, DNAJC1, PFAS, NHERF1, GDF15, COA4, IDI1, AURKA, AUH, PPM1H, SERPINA7, PPP2R3C, CEP43, TSPAN8, RPS26, UTP20, NEDD8, NPR2, LRBA, APOC1,
F5, MRPL19, BAG6, ASF1B, ABCG5, DEXI, PHB1, ATP7B, DYNC1H1, SEMA4D, NPTN, ZBTB11, DHTKD1, ACTG1, TRIM27, MYO5C, PPP6C, VPS52, SLC39A6, RNASE4, CTCF, ACOX2, CDIPT, AAAS, BBS1,
AFG3L2, THAP12, DENND10, USP1, TCF12, BTBD3, PPP1R8, EDF1, MAGED2, LCMT2, ENTR1, MACF1, MCM5, GAS2, PPP1CA, NCOA6, EIF1AY, MEMO1, RDH11, DUS1L, ARMC1, RBM14-RBM4, COQ2, ATP5PF, KIF1B,
OS9, ADO, AIMP1, CRTC3, NUP210, ZMPSTE24, MTR, CNOT1, MAP3K4, SUPT16H, MRS2, SPATA20, P4HB, NSMCE4A, ATP5F1B, HERC1, AKR1D1, MTPAP, SACM1L, UBP1, FGB, S100PBP, CBR4, CAPNS1, FKTN,
NAE1, CEMIP2, SCRN1, KDM3A, CLPB, PMPCA, TXNDC9, HSD17B10, BLMH, SRP54, SPTLC1, FAT1, EIF3CL, OSBPL9, ASB9, DOLK, UXT, ASXL1, ANXA7, UQCRC2, MTCH2, IMPA2, DECR2, KDM5D, IL32,
RHBG, EXO1, BICD2, TM9SF3, VTN, AGBL5, SEH1L, KDM1A, H3-3A, ANAPC1, ASH2L, COPB1, THOC2, BST2, UXS1, TBC1D5, ANG, ALAD, ACSS3, CLINT1, ANKRD40, SLC2A8, PDSS2, SRSF9, MAPK6,
MPZL1, ASXL2, PUM1, CSNK2B, AP1AR, SLC37A4, GNA11, PARN, ZNF638, P3H1, PSMB1, NPIPB5, TECR, HADHA, GRID1, IMMT, TENT5A, DONSON, IPO4, SLC35H1, CYTH1, ASGR2, HSPD1, UBE4A, SLC25A46,
SCAMP2, HNRNPU, CSTF1, FXN, SEC24A, SLC47A1, GLT8D1, XPC, PALB2, DBF4, HNRNPD, SPC25, UNKL, HSD17B8, TRAPPC8, TGFBI, HELZ, SCML2, C4A, POLR2B, STAMBP, PIP5K1B, MRPL42, PSMD1, G3BP2,
SNX24, UQCRC1, TACC3, CCS, LARS1, CENPA, PDGFC, RNF144A, PCBP4, RBL2, LAMC1, GMPPA, PRC1, SOAT2, SPTBN1, MTO1, AGR2, ATMIN, KRT10, SMG8, CEP76, TMEM131, SERINC1, TTC28, FN3KRP,
CAPZB, DHRS2, PGC, MRPL23, TUBG1, TJP2, STAM, KDELR2, TFB2M, GDI2, FASTKD3, NDUFB1, GRB14, ETNK1, MDN1, ATP6V1G1, PRPF8, CHD1, XYLT2, HMG20A, HNRNPDL, FDFT1, AGPAT1, MMP24-AS1-EDEM2, PLOD1,
LCAT, DAG1, NDUFA8, LOC128125822, NOL8, MAD2L1, CRY1, USP6, JARID2, PAGR1, TMEM106B, TRIM26, TCTN3, TSPYL4, MAPK1IP1L, CHKA, RABEPK, TLCD3A, SPHK1, TRIM24, ZNF518A, ALDH4A1, SCFD1, SPTSSA, KANSL1,
COX5A, SLC30A9, FARS2, ZMAT3, SCD, HMMR, ATP6AP2, NDUFC1, OGFOD1, LRRC20, TLE1, OXLD1, HSD17B12, SEPHS1, LONP2, PDLIM1, LASP1, CRYL1, PRPF4, WWTR1, ALG11, PDE3B, NEDD9, JADE1, GLRX,
LRP5, BIRC5, BAHCC1, CMC2, DNAJC9, DEK, LIN7C, CDK19, ATP5MF, GTF2I, ABITRAM, RFK, FMR1, MSMO1, LYRM4, LRPPRC, CKB, ARB2A, SNTB1, NOAZFP, USP8, MTUS1, MEP1A, TOR1AIP1, VSNL1,
FUBP3, CRTAP, MBNL2, SHCBP1, RTRAF, HNRNPC, MTMR4, AKIRIN1, PHF10, SMCO4, CD58, SNX5, PHYH, FRS2, HMGCS1, DDX3Y, ATG9A, CTSA, RHOT1, AXIN1, POP5, ABCF3, POTEF, JMJD1C, PPP1R11,
CENPX, GALK1, CBX3, CKAP5, CHCHD3, PTGES3, LAMP2, TMEM131L, GLRX5, CLCN3, SP3, SLC25A2, PTPRG, MEN1, CLCN5, NEK2, UPF3A, PNN, CEP85, ATXN1, ELF2, SESN1, TM9SF1, ECI2, EVL,
GPATCH8, ERI2, AKR7A2, MDC1, RAB33B, NR0B2, RPS27L, SAA4, ARID4A, MAN1A1, PRPF39, DDX19A, MYO18A, REV1, NTM, CCT3, HDAC1, MKI67, HOMER2, ATP5F1C, DHRS4, ZXDC, SLC25A40, MCCC2, RPS29,
GCFC2, MXRA8, PAICS, PTBP3, HP1BP3, RPS27A, PHB2, XPA, PLCG1, WAC, CCND1, LGR5, ZWILCH, ZNF266, DDB2, MARCHF7, ATP6V0E2, ISCU, GOT2, TASOR, GGH, COX15, LSM2, SLC35D2, NUP43,
WDR12, CTDSP1, FASTKD1, P3H4, ICE2, TDP1, USF2, VAT1, NONO, SET, ZNF184, TSKU, EFNA1, PJA2, UNG, ZSCAN5A, TSNAX, RPL36A, SREK1, TRIM9, TMEM267, CORO1C, STMN1, HSD17B7, LAIR2,
MEX3C, SYNGAP1, HNRNPF, HKDC1, GPSM2, TMEM43, PRPF40A, PHOSPHO2-KLHL23, NDUFA1, INPP5F, RIOK2, MRTFB, APEX1, SIAH1, MICU2, DCBLD2, HNMT, TMEM38B, FKBP10, RACGAP1, ACSL1, PIGG, NELFCD, THTPA, ATP13A1,
TMEM168, MTARC1, SLC19A2, GYG2, PSMA6, CDKN1B, TUBB, PLAC8, SUB1, DPH2, TMEM123, CPSF6, KAT7, GLCE, OXSM, HSDL2, CGGBP1, ID2, H2AZ2, RPL36AL, SLC41A3, DCPH1, PDZK1, GGNBP2, ZBTB24,
CFAP20, ALG9, SMYD5, CD2, ERBB3, SETD5, CYB5R3, PHACTR2, TRIM32, RNF43, LOC128031832, DROSHA, ACSF2, ANGPTL8, ITPRID2, PWP1, PON2, GRHPR, RAP1GDS1, GMPR2, ASAH1, SLCO2B1, RPL11, LIME1, NBR1,
ARL4A, DET1, NADSYN1, ARID3A, NPLOC4, RIOX2, XPNPEP1, JPT1, FOXN3, RETREG3, UBC, TMEM260, VKORC1, AIMP2, PEX10, ORC6, COQ9, ZNF24, COBL, B2M, CASP8AP2, GOLGA3, CHSY1, CBX1, QDPR,
CAVIN2, SPTAN1, LAMA5, HNRNPK, RNASE7, SLC43A1, POMT1, KIF11, GCH1, TRIM44, COASY, GTF2H5, MATN3, YTHDC1, NEDD4, AP5M1, CDC45, ARL6IP1, CST3, SPAST, TSPAN3, PRP4K, ZBTB20, GID8, SHTN1,
CYP27A1, SEPTIN10, DCP2, SEPTIN8, TF, ADGRG2, LARP4, HEATR3, HSD17B11, RPL27A, RDH14, PPP2CA, TUBD1, MGA, MPC1, TMEM184C, RMND1, FADS2, ACOT2, PCK2, XPO7, RELN, TMEM33, NEMF, TSTD2,
WDR6, ESD, DDB1, ATP6V1A, MGP, CSGALNACT1, RANBP2, CARMIL1, FLNA, TESC, DMAC2, CLDN1, MRPL34, SLC22A5, RPS13, PRDX1, REPIN1, TUBB4B, PLXND1, DNMT3B, CANX, ASTN2, VPS35, MDH1, ACTA2,
ANKRA2, INTS3, CHD9, CD302, COX6B1, CLNS1A, HMGB2, ROCK2, NCOA3, ABCB4, REXO4, CLTA, ATAD2, TBCA, BUD23, TRPC4AP, TTC31, ABHD2, HMGB1, GOLGA1, CD164, PSMA3, KLHDC2, PTCD3, ABCB7
